# 650 0048 7570

Organism: Homo sapiens
Source: Enrichr library LINCS L1000 Chem Pert Consensus Sigs
Set type: genes differentially expressed after treatment with a drug or compound
Resource: https://maayanlab.cloud/sigcom-lincs/#/Download

Up-regulated or higher (248):
ABCB1, ABCC1, ACE2, ACP5, ACP6, ADAT1, ADO, AK4, AKAP7, AKR1C3, ALOX5AP, ANXA1, APOC1, APOE, AQP4, ARF3, ATP8B1, ATP9A, AZU1, BCL11B, BEX1, BHLHE41, CASP10, CASP2, CCDC92,
CCL20, CCNB1, CCR1, CD69, CDC42EP4, CDC42SE1, CDH2, CDR2L, CEACAM1, CES1, CFI, CHEK1, CHMP4A, CIAO3, CLCA1, CLEC11A, CLEC5A, COG5, COG7, CPM, CREM, CRYAB, CST7, CTNNB1, CTPS1,
CTSS, CXADR, CXCL3, CXCL5, CXCL8, DACH1, DDX21, DHTKD1, DIO2, DNAJC12, DNM1L, DSG3, DUOX2, EEIG1, EIF1AY, EIF5A, ELANE, EPCAM, ERAP2, ERGIC2, ESRP1, EXOSC4, F2R, FABP1, FAR2,
FCGBP, FEN1, FOSL2, FOXL2, FYB1, GALNT12, GALNT6, GATA3, GGA3, GNLY, GOLGA8A, GOLT1B, GPA33, GPNMB, GRB2, GREB1, GTPBP8, HACD1, HBB, HEPH, HERC5, HILPDA, HK2, HNRNPL, HOPX,
HS3ST1, HSPA2, ID4, IFI44, IFI6, IFITM1, IFNGR1, IGFBP6, IL13RA2, IL1RN, IL2RG, IL32, IL6R, JPT1, KDM3A, KDSR, KIF3B, KLK10, KPNA2, KRT14, KRT17, KRT20, KYNU, LCN2, LGALS1,
LGALS3BP, LLGL2, LPAR2, LRRN3, LUM, LYZ, MAP7, MARCKSL1, MINK1, MMP10, MMP19, MMP3, MMP9, MRPL58, MRPS7, MX1, MXRA7, MYRF, NDFIP1, NDRG1, NDRG2, NFKB2, NHERF1, NIP7, NMB,
NME4, NOX1, NPR3, NPY1R, NTRK2, NUP85, NUTF2, OASL, OLFM4, OLR1, OXTR, P4HA1, PARM1, PCLAF, PCNA, PCOLCE, PCSK5, PEG3, PFKFB3, PFKP, PGAM1, PHACTR4, PKP2, PLA2G2A, PLA2G7,
PLIN2, PLIN3, PLOD2, PPBP, PRAME, PRKCH, PRPS2, PRR11, PSTPIP2, RASSF2, RBM34, RBP1, REL, RELB, RFWD3, RGL1, RNF125, SAMSN1, SCD, SCRG1, SDC2, SELENOP, SERPINA3, SERPINB6, SIDT1,
SLC16A1, SLC1A1, SLC1A3, SLC27A2, SLC2A3, SLC39A8, SLC4A4, SLN, SMAGP, SORD, SOSTDC1, SPARC, SRC, SSPN, SSR3, STAP2, STAR, STEAP1, STX3, SUV39H1, TBX3, TCAF1, TCF7, TCN1, TDRD7,
TENT5A, TF, TFF1, TGFBR3, TIMP3, TNFAIP6, TPD52L1, TPM2, TPM4, TRH, TRIP13, TSPAN1, TUBB6, TYROBP, UGT2B28, VASP, VCL, VPS35, VPS37B, WFDC1, WIF1, ZDHHC6, ZYX

Down-regulated or lower (247):
ALDH2, RNF38, PLCL2, KRT10, SGMS1, FGB, SH3TC1, GULP1, HOXB6, HMGN3, BASP1, ABCC4, ZNF185, PAX5, TMX4, ING3, TUBB2A, INHBB, PTGER3, FZD6, PEG10, WWC3, IGF2BP3, WNK1, MAMLD1,
LYPD1, SUN1, CDC42EP3, NADK, TCL1A, SFTPA2, CDK14, CREB1, GNAS, ATXN7, CD36, L1CAM, ENOPH1, ITGB1BP1, PLEKHA5, DDIT3, DCLK1, FGL2, EFHC1, EIF2AK3, RAP2A, ST6GALNAC2, MYOF, FOXC1, IFRD1,
POU2AF1, PTER, SYNGR3, NVL, TLR5, ADH1B, GCH1, CXCL12, TOB1, LRRC17, SEMA3C, SPINK1, UBL3, CD59, GSTA4, FADS3, RAPGEF2, FGF13, CYB5R1, RTN1, STUB1, KAT2B, CHAC1, CPE, BCAT1,
FBLN1, CD40, SGCE, PAK3, PERP, ANK2, ASAP2, DHDDS, BCAR3, FGG, C2CD5, CHCHD7, HNRNPH3, SPRY1, LXN, BLNK, CHST15, PPP3CA, ASXL2, TOGARAM1, GPATCH8, PTP4A3, TMEM131L, ZNF586, TACC2,
PIN1, HERPUD1, MRPL33, DPYSL2, LEF1, SFTPB, RNF115, JAG1, SMC1A, ZBED5, CRTAC1, ARMCX2, CD86, FRZB, KLF2, E2F2, CXCL9, CD72, ASMTL, SLC7A7, VAMP8, PLXNA2, PTGIS, PLK2, RCAN2,
TMEM255A, MEIS1, CTNND1, FGA, KRT7, MECOM, HOXB2, DNMBP, ODC1, SLURP1, GEM, PTPN3, CLDN10, GNG11, CAST, ROR1, TPPP3, CXCL14, BTG1, PIEZO2, CYP1B1, LRIG1, PNMA2, PPL, PHTF2,
OSBPL3, NR3C1, LHFPL6, CD9, SPINT1, TAC1, HCFC1R1, NXN, TXNIP, EXPH5, STEAP3, SIX1, DEPP1, CRISP3, LGR4, ZC2HC1A, SMC6, ZBTB18, ZEB1, SCNN1A, NUAK1, DIP2C, EFEMP1, AKR1C2, JCHAIN,
TJP2, TRIM8, BICC1, CDH1, VPREB3, SPINK5, KDR, ATP10D, ATP2A3, KRT1, SIX2, PBX3, PPP1R3C, ST13, ID3, RCBTB2, SLC16A7, TBC1D8, ARL4A, PPT2, PCMTD2, TBXA2R, AHNAK2, GREM1, CLU,
CD200, ARNT2, PER3, MOSPD1, CD79A, TRIB2, TMEM260, NR4A2, GPX3, CAVIN3, SRPX, ADGRF5, SLIT2, CLGN, AGO3, ATP7A, NRP1, CUTA, SOX11, ZFP36L1, AP1S2, OGFRL1, YBX3, TIMM9, PDE10A,
KCTD12, CD79B, TMPRSS3, FAM3C, STK39, ARG2, PLXNC1, CD55, FGFR1, SUCO, ATP6V0A4, ARHGEF10, CAP2, DPYD, PLCG2, EFNB2, ARHGAP29, G0S2, ROCK2, USP7, SDC1, PLEKHF2
